Organism: Homo sapiens
Source: Enrichr library LINCS L1000 Chem Pert
Set type: genes differentially expressed after treatment with a drug or compound
Resource: https://clue.io/

Up-regulated or higher (23):
ASRGL1, ATAD2, ATG12, C2CD5, CAPN10, CD40, CD7, CLIP1, DYNC2LI1, EPOR, GRID2, IFNA2, JUN, KLC2, LSM14A, PPARG, PTK2B, RFX1, RRP8, SNCA, THAP11, TRIM13, ZWINT

Down-regulated or lower (10):
AMD1, WASF3, AKT1, CDKN2D, LDAH, CDC16, H2BC8, BTD, GSTZ1, CCHCR1

Set: CPC006 HCC515 24H-erastin-4.8
